Organism: Homo sapiens
Source: Enrichr library Gene Perturbations from GEO
Set type: genes differentially expressed after knockdown, knockout, mutation or overexpression of the named gene
Resource: http://www.ncbi.nlm.nih.gov/geo/

Up-regulated or higher (535):
ACBD5, ACER3, ACSL3, ACSL5, ADAMTS3, ADAMTS5, ADAMTS9-AS1, ADGRL4, AFTPH, AGO2, AHR, ALDH1A3, AMN1, ANKIB1, ANKRD12, ANKRD28, APPL1, ARFGEF1, ARHGAP11A, ARHGAP18, ARHGAP21, ARHGAP5, ARHGEF6, ARL5A, ARL6IP5,
ARRDC3, ARRDC4, ATAD1, ATOSA, ATP13A3, ATP2B1, B3GLCT, BAG5, BBX, BCAS2, BCLAF3, BDKRB2, BICRAL, BLOC1S6, BMP2, BMP2K, BMPR1A, BMPR2, BNIP2, BRCA2, BRMS1L, BRWD1, C1GALT1, C2CD2, C2orf69,
C5AR1, CAMSAP2, CARD6, CBR4, CCDC112, CCDC80, CCL20, CCL3, CCNJ, CCPG1, CD302, CD93, CDC50A, CDH12, CEP350, CERT1, CHD1, CHUK, CLCN3, CLDN12, CLIP4, CMPK2, CNOT6, CNTN3, COL15A1,
COL24A1, CPED1, CREBRF, CREG1, CRISPLD1, CSF3, CTH, CTSS, CUL2, CWC22, CXCL3, CYP1B1, CYP4V2, DACH1, DAW1, DBF4, DCAF10, DCLK1, DDHD2, DDX60L, DENND10P1, DENND4A, DHX40, DMXL1, DNAJB14,
DNAJC10, DNAJC3, DOCK11, DPP8, DPY19L3, DSG2, EBAG9, EDEM3, EFNB2, EFR3A, EHBP1, EIF1AX, EIF5A2, ELF1, ELOVL6, ELOVL7, EPB41L3, EPC2, EPS15, EPS8, ERC2, EREG, ESF1, ESM1, EVI2B,
FAM107B, FAM13B, FAM177A1, FBXL2, FBXO30, FBXW7, FEM1C, FGF13, FGF2, FGF7P3, FGF7P6, FHDC1, FKBP14, FKTN, FLRT2, FLRT3, FRMD3, FZD6, G0S2, GBP3, GCA, GCLM, GCOM1, GDA, GGPS1,
GLCE, GMCL1, GNAI1, GOLGA5, GPAM, GPM6B, GPNMB, GPR18, GPR84, GPX8, GSAP, GSKIP, GXYLT1, HACD2, HAS2, HAUS6, HCAR3, HELZ, HMMR, HNRNPU, HOMER1, HS2ST1, HSD11B1, HSPA13, ICE1,
IFIT3, IFIT5, IFRD1, IGDCC4, IKBIP, IL36RN, IL6ST, IMPA1, INAVA, INTS13, INTS2, IPO7, IQCH-AS1, IRAK1BP1, ITGA1, KCNJ2, KCTD12, KDM7A, KDR, KIAA0232, KICS2, KIF21A, KIF21B, KIF3A, KIF5B,
KLF5, KLHDC7B, KLHL2, KLHL24, KLHL8, KMT2E, KMT5B, KRIT1, KRTAP2-3, KTN1, LACTB2, LCN2, LCOR, LCORL, LHFPL2, LHX8, LIFR, LIN7C, LINC00597, LINC00621, LINC00622, LNPK, LOC100129550, LOC100130360, LOC100288320,
LOC100288675, LOC100288939, LOC100288985, LOC100506748, LOC100507248, LOC100507345, LOC100509635, LOC100509683, LOC100510542, LOC158402, LOC283357, LOC338620, LRIF1, LRP11, LRP12, LRRC49, LYRM7, MACIR, MAGI2-AS3, MALT1, MAP1B, MAP3K20, MAP3K5, MAP4K3, MAP4K4,
MAP9, MAPK6, MASTL, MATN3, MCTP1, MDGA2, MEF2A, MEIS3P1, MGC24103, MICU2, MICU3, MIGA1, MINAR1, MINDY2, MME, MMP1, MMP9, MOB1B, MOSPD2, MPHOSPH9, MTDH, MTIF2, MTM1, MTMR6, MYCBP2,
MYO9A, NABP1, NADK2, NALF1, NAMPT, NBEAP1, NCAPG, NCEH1, NCKAP5, NCOA1, NCR3LG1, NDP, NEDD4, NFAT5, NHS, NIPBL, NKIRAS1, NLGN1, NLRP11, NMNAT2, NNT-AS1, NOL8, NR1D2, NR3C1, NR3C2,
NRIP1, NTN4, NUCB2, NUDT15, NUP58, NUS1, ODR4, OGFRL1, OIP5-AS1, OPTN, OSCAR, PAG1, PALB2, PAN3, PCDH17, PDZD8, PHACTR2, PHF14, PI3, PIBF1, PIGA, PIK3R1, PIP4P2, PKD2, PLEKHG1,
PLS1, PLTP, PNPLA8, POC1B, PODXL, POGLUT3, PPARG, PPIP5K2, PPM1B, PPP2R3A, PRKAR2B, PROS1, PROSER2, PRRG1, PRTFDC1, PSD3, PTGFR, RAB11FIP2, RAB27A, RAB31, RAB39B, RAB6C, RAB8B, RAD17, RAI14,
RB1CC1, RBBP8, RBM7, RBPJ, RC3H1, REEP3, RESF1, RETREG1, REV3L, RGS17, RLF, RMI1, RNF13, RNMT, RP1, RPGR, RPS6KA3, RPS6KC1, RRM2B, RUNDC3B, RUNX1T1, RYBP, SAA2, SACM1L, SASH1,
SATB1, SAV1, SCAF11, SCML1, SEC62, SECISBP2L, SEMA5A, SENP6, SERPINB7, SESTD1, SETBP1, SGMS1, SGO2, SH2B3, SH3BGR, SHOC2, SHTN1, SLC14A1, SLC16A4, SLC16A6, SLC16A7, SLC22A15, SLC25A43, SLC30A9, SLC35A1,
SLC35A3, SLC38A1, SLC38A2, SLC39A10, SLC41A2, SLC46A3, SLC6A15, SLC7A11, SLITRK4, SLITRK6, SLK, SMC5, SMG1, SMURF2, SNX16, SNX6, SOAT1, SOWAHC, SOX11, SPAG1, SPINK1, SRD5A3, SRFBP1, ST6GALNAC3, STAG2,
STAM2, STC1, STEAP2, STK39, STXBP5, STYK1, SUCLA2, SUCO, SUN3, SYNJ2BP, SYT1, TAC1, TACC1, TAF2, TAOK3, TAX1BP1, TBC1D23, TBCEL, TBK1, TGFBR3, THBD, THRB, TIMP4, TIPARP, TM6SF1,
TMA16, TMCC3, TMEM106B, TMEM117, TMEM132B, TMEM154, TMEM181, TMEM192, TMEM200A, TMEM255A, TMEM33, TMEM41B, TMOD3, TMTC2, TNFRSF11B, TNFRSF1B, TNFSF15, TNFSF4, TOGARAM1, TOP2B, TPBG, TRAK2, TRAPPC6B, TRAPPC8, TRHDE,
TRPC1, TRPS1, TTC3, TVP23B, UBE4A, UBL3, UBLCP1, UBXN7, UGDH, UHMK1, UPF2, USP1, USP16, USP32P2, USP37, USP47, USP53, USP8, VEZF1, VEZT, VPS13C, VPS54, WASF1, WASF3, WASHC4,
WBP4, WDFY3, WDR36, WWP1, XIAP, XPOT, ZBTB2, ZBTB34, ZBTB6, ZC3H6, ZDBF2, ZFP69B, ZFY, ZHX1, ZMAT3, ZMYM1, ZNF106, ZNF12, ZNF136, ZNF148, ZNF23, ZNF260, ZNF280C, ZNF322P1, ZNF385D,
ZNF426, ZNF468, ZNF521, ZNF558, ZNF623, ZNF654, ZNF804A, ZNF850, ZNG1F, ZYG11B

Down-regulated or lower (65):
- ADAMTS1 (ADAM metallopeptidase with thrombospondin type 1 motif 1)
- ADGRE1 (adhesion G protein-coupled receptor E1)
- AIP (AHR interacting HSP90 co-chaperone)
- ANXA2R (annexin A2 receptor)
- APCDD1 (APC down-regulated 1)
- C1S (complement C1s)
- C5orf46 (chromosome 5 open reading frame 46)
- CCDC183 (coiled-coil domain containing 183)
- CCL2 (C-C motif chemokine ligand 2)
- CCN2 (cellular communication network factor 2)
- COL3A1 (collagen type III alpha 1 chain)
- COL4A2 (collagen type IV alpha 2 chain)
- DCN (decorin)
- EN1 (engrailed homeobox 1)
- EPHB6 (EPH receptor B6)
- FEN1 (flap structure-specific endonuclease 1)
- FNDC1 (fibronectin type III domain containing 1)
- GAGE1 (G antigen 1)
- GAGE12C (G antigen 12C)
- GAGE12I (G antigen 12I)
- GAGE3
- GAGE8 (G antigen 8)
- GCK (glucokinase)
- GMPR2 (guanosine monophosphate reductase 2)
- GNA15 (G protein subunit alpha 15)
- H1-2 (H1.2 linker histone, cluster member)
- H2BC12L (H2B clustered histone 12 like)
- H2BC5 (H2B clustered histone 5)
- H2BC6 (H2B clustered histone 6)
- H2BC7 (H2B clustered histone 7)
- H3C2 (H3 clustered histone 2)
- HSD17B2 (hydroxysteroid 17-beta dehydrogenase 2)
- ID3 (inhibitor of DNA binding 3)
- ILF3-DT (ILF3 divergent transcript)
- IRX1 (iroquois homeobox 1)
- ITGAE (integrin subunit alpha E)
- KCNK2 (potassium two pore domain channel subfamily K member 2)
- KRT17 (keratin 17)
- LOC100133130
- LOC100506083
- LOC100506941
- MCM3 (minichromosome maintenance complex component 3)
- MEOX1 (mesenchyme homeobox 1)
- MFAP2 (microfibril associated protein 2)
- NFKBIA (NFKB inhibitor alpha)
- NPM3 (nucleophosmin/nucleoplasmin 3)
- NXN (nucleoredoxin)
- PCDHB2 (protocadherin beta 2)
- PCDHB7 (protocadherin beta 7)
- PDE1C (phosphodiesterase 1C)
- PLAC8 (placenta associated 8)
- PLK2 (polo like kinase 2)
- S100Z (S100 calcium binding protein Z)
- SDF2 (stromal cell derived factor 2)
- SLC16A14 (solute carrier family 16 member 14)
- SLC24A3 (solute carrier family 24 member 3)
- ST6GALNAC5 (ST6 N-acetylgalactosaminide alpha-2,6-sialyltransferase 5)
- TAGLN (transgelin)
- THBS1 (thrombospondin 1)
- TMSB15A (thymosin beta 15A)
- TOMM22 (translocase of outer mitochondrial membrane 22)
- TRAPPC1 (trafficking protein particle complex subunit 1)
- TRBC1 (T cell receptor beta constant 1)
- TRIM16 (tripartite motif containing 16)
- ZNF595 (zinc finger protein 595)

Gene list: PDE1C KD human GSE46538 sample 2223
Study: GSE46538
